novobiocin-435
Homo sapiens, Harmonizome dataset CMAP Signatures of Differentially Expressed Genes for Small Molecules

Set type: small molecule perturbation
Association: gene-small molecule associations by differential expression of gene following small molecule perturbation
Measurement: gene expression by microarray

Increased expression (98):
- IL19 (interleukin 19)
- SLC26A10P (solute carrier family 26 member 10, pseudogene)
- RC3H2 (ring finger and CCCH-type domains 2)
- KLK12 (kallikrein related peptidase 12)
- RASGRP2 (RAS guanyl releasing protein 2)
- BHMT (betaine--homocysteine S-methyltransferase)
- SERPINI2 (serpin family I member 2)
- ESR2 (estrogen receptor 2)
- GYPB (glycophorin B (MNS blood group))
- CYLC1 (cylicin 1)
- NCS1 (neuronal calcium sensor 1)
- CCN4 (cellular communication network factor 4)
- FAM110D (family with sequence similarity 110 member D)
- CXCR3 (C-X-C motif chemokine receptor 3)
- MRM1 (mitochondrial rRNA methyltransferase 1)
- MYL4 (myosin light chain 4)
- CARD9 (caspase recruitment domain family member 9)
- DCLRE1B (DNA cross-link repair 1B)
- NR2F2 (nuclear receptor subfamily 2 group F member 2)
- CDKN1C (cyclin dependent kinase inhibitor 1C)
- GALR3 (galanin receptor 3)
- BMAL1 (basic helix-loop-helix ARNT like 1)
- AHDC1 (AT-hook DNA binding motif containing 1)
- ESR1 (estrogen receptor 1)
- CASP2 (caspase 2)
- IDH3G (isocitrate dehydrogenase (NAD(+)) 3 non-catalytic subunit gamma)
- EIF4G2 (eukaryotic translation initiation factor 4 gamma 2)
- NRG1 (neuregulin 1)
- PLBD1 (phospholipase B domain containing 1)
- SNTG1 (syntrophin gamma 1)
- FAM30A (family with sequence similarity 30 member A)
- MTMR8 (myotubularin related protein 8)
- CPA3 (carboxypeptidase A3)
- CCDC87 (coiled-coil domain containing 87)
- MOGAT2 (monoacylglycerol O-acyltransferase 2)
- PSG2 (pregnancy specific beta-1-glycoprotein 2)
- AAK1 (AP2 associated kinase 1)
- MVK (mevalonate kinase)
- TESPA1 (thymocyte expressed, positive selection associated 1)
- GRIN2B (glutamate ionotropic receptor NMDA type subunit 2B)
- MON1B (MON1 vesicular trafficking associated B)
- KCNS1 (potassium voltage-gated channel modifier subfamily S member 1)
- FLI1 (Fli-1 proto-oncogene, ETS transcription factor)
- ARVCF (ARVCF delta catenin family member)
- SLC7A8 (solute carrier family 7 member 8)
- MAU2 (MAU2 sister chromatid cohesion factor)
- DND1 (DND microRNA-mediated repression inhibitor 1)
- TUBB1 (tubulin beta 1 class VI)
- ESPN (espin)
- TIPRL (TOR signaling pathway regulator)
- DNAJC24 (DnaJ heat shock protein family (Hsp40) member C24)
- UCP1 (uncoupling protein 1)
- SBNO1 (strawberry notch homolog 1)
- MYOZ3 (myozenin 3)
- PDE4DIP (phosphodiesterase 4D interacting protein)
- RNASE3 (ribonuclease A family member 3)
- EFNB3 (ephrin B3)
- ACSS3 (acyl-CoA synthetase short chain family member 3)
- BMP7 (bone morphogenetic protein 7)
- ANKLE2 (ankyrin repeat and LEM domain containing 2)
- IL18BP (interleukin 18 binding protein)
- IMPACT (impact RWD domain protein)
- LOC100286895 (cell division cycle 27 homolog pseudogene)
- SLC38A7 (solute carrier family 38 member 7)
- SEZ6L (seizure related 6 homolog like)
- PVR (PVR cell adhesion molecule)
- PTPRA (protein tyrosine phosphatase receptor type A)
- DVL3 (dishevelled segment polarity protein 3)
- TRAC (T cell receptor alpha constant)
- EPOR (erythropoietin receptor)
- STAT4 (signal transducer and activator of transcription 4)
- AAAS (aladin WD repeat nucleoporin)
- RECQL5 (RecQ like helicase 5)
- SIDT2 (SID1 transmembrane family member 2)
- MST1 (macrophage stimulating 1)
- CACNA1I (calcium voltage-gated channel subunit alpha1 I)
- GRK4 (G protein-coupled receptor kinase 4)
- SAG (S-antigen visual arrestin)
- EPCIP (exosomal polycystin 1 interacting protein)
- SPART (spartin)
- FSTL4 (follistatin like 4)
- DMAC2 (distal membrane arm assembly component 2)
- KYNU (kynureninase)
- CHN2 (chimerin 2)
- CCL13 (C-C motif chemokine ligand 13)
- GNA11 (G protein subunit alpha 11)
- EGR1 (early growth response 1)
- HMBOX1 (homeobox containing 1)
- FBXW10B (F-box and WD repeat domain containing 10B)
- CDH10 (cadherin 10)
- EXOC6B (exocyst complex component 6B)
- AGFG2 (ArfGAP with FG repeats 2)
- NFAT5 (nuclear factor of activated T cells 5)
- CR1 (complement C3b/C4b receptor 1 (Knops blood group))
- ARNT (aryl hydrocarbon receptor nuclear translocator)
- URB1 (URB1 ribosome biogenesis factor)
- HAMP (hepcidin antimicrobial peptide)
- DMXL2 (Dmx like 2)

Decreased expression (96):
- ABHD3 (abhydrolase domain containing 3, phospholipase)
- AMT (aminomethyltransferase)
- ANKRD36B (ankyrin repeat domain 36B)
- ANKRD40 (ankyrin repeat domain 40)
- ARSF (arylsulfatase F)
- ATP6V1H (ATPase H+ transporting V1 subunit H)
- ATXN2 (ataxin 2)
- AVPR1B (arginine vasopressin receptor 1B)
- B4GALNT1 (beta-1,4-N-acetyl-galactosaminyltransferase 1)
- BICRA (BRD4 interacting chromatin remodeling complex associated protein)
- BSPRY (B-box and SPRY domain containing)
- BTBD2 (BTB domain containing 2)
- CA5BP1 (carbonic anhydrase 5B pseudogene 1)
- CACNA2D2 (calcium voltage-gated channel auxiliary subunit alpha2delta 2)
- CAV3 (caveolin 3)
- CCS (copper chaperone for superoxide dismutase)
- CD40LG (CD40 ligand)
- CETN1 (centrin 1)
- CHN1 (chimerin 1)
- CHRNB2 (cholinergic receptor nicotinic beta 2 subunit)
- CHST12 (carbohydrate sulfotransferase 12)
- CLTCL1 (clathrin heavy chain like 1)
- CRB1 (crumbs cell polarity complex component 1)
- DECR2 (2,4-dienoyl-CoA reductase 2)
- DHX38 (DEAH-box helicase 38)
- DPM3 (dolichyl-phosphate mannosyltransferase subunit 3, regulatory)
- DYRK4 (dual specificity tyrosine phosphorylation regulated kinase 4)
- EDC4 (enhancer of mRNA decapping 4)
- ELAVL2 (ELAV like RNA binding protein 2)
- EPX (eosinophil peroxidase)
- ERN2 (endoplasmic reticulum to nucleus signaling 2)
- FKBP6 (FKBP prolyl isomerase family member 6 (inactive))
- FOXC1 (forkhead box C1)
- GIT1 (GIT ArfGAP 1)
- HDAC7 (histone deacetylase 7)
- HERC6 (HECT and RLD domain containing E3 ubiquitin protein ligase family member 6)
- HIRIP3 (HIRA interacting protein 3)
- HOMER1 (homer scaffold protein 1)
- HP1BP3 (heterochromatin protein 1 binding protein 3)
- IL13 (interleukin 13)
- IL13RA2 (interleukin 13 receptor subunit alpha 2)
- IL36RN (interleukin 36 receptor antagonist)
- IRF8 (interferon regulatory factor 8)
- KIR2DL5A (killer cell immunoglobulin like receptor, two Ig domains and long cytoplasmic tail 5A)
- KIR2DS1 (killer cell immunoglobulin like receptor, two Ig domains and short cytoplasmic tail 1)
- KYAT3 (kynurenine aminotransferase 3)
- LGMN (legumain)
- LUC7L (LUC7 like)
- MAFG (MAF bZIP transcription factor G)
- MAGEA5P (MAGE family member A5, pseudogene)
- MAGOHB (mago homolog B, exon junction complex subunit)
- MAPKBP1 (mitogen-activated protein kinase binding protein 1)
- MYL3 (myosin light chain 3)
- NUDT11 (nudix hydrolase 11)
- OVGP1 (oviductal glycoprotein 1)
- PALB2 (partner and localizer of BRCA2)
- PAQR6 (progestin and adipoQ receptor family member 6)
- PARG (poly(ADP-ribose) glycohydrolase)
- PCOTH (prostate and testis expressed opposite C1QTNF9B and MIPEP)
- PFAS (phosphoribosylformylglycinamidine synthase)
- PGM5 (phosphoglucomutase 5)
- PGS1 (phosphatidylglycerophosphate synthase 1)
- PIK3C2B (phosphatidylinositol-4-phosphate 3-kinase catalytic subunit type 2 beta)
- PLCD1 (phospholipase C delta 1)
- PNMA3 (PNMA family member 3)
- POLD4 (DNA polymerase delta 4, accessory subunit)
- PPP4C (protein phosphatase 4 catalytic subunit)
- PRKRIP1 (PRKR interacting protein 1)
- PRPF38B (pre-mRNA processing factor 38B)
- PTPRS (protein tyrosine phosphatase receptor type S)
- QTRT1 (queuine tRNA-ribosyltransferase catalytic subunit 1)
- RANBP17 (RAN binding protein 17)
- RGS17 (regulator of G protein signaling 17)
- RPL23AP7 (ribosomal protein L23a pseudogene 7)
- SELENOP (selenoprotein P)
- SEMA4A (semaphorin 4A)
- SH3GL1 (SH3 domain containing GRB2 like 1, endophilin A2)
- SMYD5 (SMYD family member 5)
- SRPK3 (SRSF protein kinase 3)
- STAB2 (stabilin 2)
- STK16 (serine/threonine kinase 16)
- TBXT (T-box transcription factor T)
- TCEA2 (transcription elongation factor A2)
- TG (thyroglobulin)
- TLR5 (toll like receptor 5)
- TMEM127 (transmembrane protein 127)
- TNFRSF13B (TNF receptor superfamily member 13B)
- TOE1 (target of EGR1, exonuclease)
- TRAPPC12 (trafficking protein particle complex subunit 12)
- TRIM25 (tripartite motif containing 25)
- TSLIG2 (tRNA splicing ligase complex subunit 2)
- TYK2 (tyrosine kinase 2)
- UNC93B1 (unc-93B1 regulator of TLR signaling)
- WDR91 (WD repeat domain 91)
- ZFR2 (zinc finger RNA binding protein 2)
- ZNF652 (zinc finger protein 652)
